# COG3

Organism: Homo sapiens
Source: CM4AI KOLF21J CRISPRi Gene Perturbation Atlas, Harmonizome

Up-regulated genes (36):
ACTL6B, ARAP2, C1orf216, CDH26, CFAP57, CNR1, COL13A1, CYTIP, ECE2, F12, FKBPL, GRIN3A, GSTT2B, IL11RA, LONRF2, MAPK15, MEP1B, MICALL2, MROH8, MYOZ1, NFKB2, NPIPA6, NPPA, OR6A2, PEBP4,
PLCL1, PNPLA7, POU6F1, RAPGEF3, SEC14L4, SLC4A3, STAT2, TAC1, TRPC7, VAMP1, ZNF239
